levodopa-4571
Homo sapiens, Harmonizome dataset CMAP Signatures of Differentially Expressed Genes for Small Molecules

Set type: small molecule perturbation
Association: gene-small molecule associations by differential expression of gene following small molecule perturbation
Measurement: gene expression by microarray

Increased expression (99):
- KLK7 (kallikrein related peptidase 7)
- CDH10 (cadherin 10)
- KRIT1 (KRIT1 ankyrin repeat containing)
- GPR27 (G protein-coupled receptor 27)
- LOC399491
- UGT2B15 (UDP glucuronosyltransferase family 2 member B15)
- ZNF24 (zinc finger protein 24)
- TRIL (TLR4 interactor with leucine rich repeats)
- ZSCAN18 (zinc finger and SCAN domain containing 18)
- ZBTB20 (zinc finger and BTB domain containing 20)
- TMOD1 (tropomodulin 1)
- TENM1 (teneurin transmembrane protein 1)
- MTSS2 (MTSS I-BAR domain containing 2)
- MINDY2 (MINDY lysine 48 deubiquitinase 2)
- TOX (thymocyte selection associated high mobility group box)
- LILRB3 (leukocyte immunoglobulin like receptor B3)
- ACAN (aggrecan)
- SPTB (spectrin beta, erythrocytic)
- RAP1GAP (RAP1 GTPase activating protein)
- ARVCF (ARVCF delta catenin family member)
- GAL (galanin and GMAP prepropeptide)
- NCR2 (natural cytotoxicity triggering receptor 2)
- PTGER3 (prostaglandin E receptor 3)
- NPIPB15 (nuclear pore complex interacting protein family member B15)
- PGPEP1 (pyroglutamyl-peptidase I)
- FBXW7 (F-box and WD repeat domain containing 7)
- CDC42EP4 (CDC42 effector protein 4)
- EYA3 (EYA transcriptional coactivator and phosphatase 3)
- AAGAB (alpha and gamma adaptin binding protein)
- DPF1 (double PHD fingers 1)
- CSHL1 (chorionic somatomammotropin hormone like 1)
- LATS1 (large tumor suppressor kinase 1)
- MAP2K7 (mitogen-activated protein kinase kinase 7)
- LRRFIP1 (LRR binding FLII interacting protein 1)
- TIMM50 (translocase of inner mitochondrial membrane 50)
- ZNF384 (zinc finger protein 384)
- SLC48A1 (solute carrier family 48 member 1)
- NUP54 (nucleoporin 54)
- PTN (pleiotrophin)
- FAM174B (family with sequence similarity 174 member B)
- KLHL22 (kelch like family member 22)
- CNPPD1 (cyclin Pas1/PHO80 domain containing 1)
- GABRA2 (gamma-aminobutyric acid type A receptor subunit alpha2)
- GNG7 (G protein subunit gamma 7)
- PLD1 (phospholipase D1)
- PALM (paralemmin)
- INSR (insulin receptor)
- SVIL (supervillin)
- CD68 (CD68 molecule)
- ALDOB (aldolase, fructose-bisphosphate B)
- HNRNPH1 (heterogeneous nuclear ribonucleoprotein H1)
- CRHR2 (corticotropin releasing hormone receptor 2)
- CEP295 (centrosomal protein 295)
- CALML3 (calmodulin like 3)
- PRSS22 (serine protease 22)
- PDCD2 (programmed cell death 2)
- ESRRG (estrogen related receptor gamma)
- TLE2 (TLE family member 2, transcriptional corepressor)
- HOXB6 (homeobox B6)
- TUBB2B (tubulin beta 2B class IIb)
- C8A (complement C8 alpha chain)
- ARHGEF26 (Rho guanine nucleotide exchange factor 26)
- GFOD3P (Gfo/Idh/MocA-like oxidoreductase domain containing 3, pseudogene)
- GLP1R (glucagon like peptide 1 receptor)
- KDR (kinase insert domain receptor)
- COL7A1 (collagen type VII alpha 1 chain)
- S100A11 (S100 calcium binding protein A11)
- CREM (cAMP responsive element modulator)
- RYR2 (ryanodine receptor 2)
- PDE4DIP (phosphodiesterase 4D interacting protein)
- ASPH (aspartate beta-hydroxylase)
- GGT1 (gamma-glutamyltransferase 1)
- ZNF286A (zinc finger protein 286A)
- TMPRSS4 (transmembrane serine protease 4)
- EFCAB11 (EF-hand calcium binding domain 11)
- GARNL3 (GTPase activating Rap/RanGAP domain like 3)
- FAM110B (family with sequence similarity 110 member B)
- PODNL1 (podocan like 1)
- PIP5K1A (phosphatidylinositol-4-phosphate 5-kinase type 1 alpha)
- ZFP36L1 (ZFP36 like 1 zinc finger CCCH-type)
- PTPN22 (protein tyrosine phosphatase non-receptor type 22)
- ZNF280B (zinc finger protein 280B)
- MFAP3L (microfibril associated protein 3 like)
- PCK1 (phosphoenolpyruvate carboxykinase 1)
- GPC3 (glypican 3)
- PRDM14 (PR/SET domain 14)
- STK3 (serine/threonine kinase 3)
- CLEC4A (C-type lectin domain family 4 member A)
- COL2A1 (collagen type II alpha 1 chain)
- PAOX (polyamine oxidase)
- KIAA0485
- ST18 (ST18 C2H2C-type zinc finger transcription factor)
- MTCL2 (microtubule crosslinking factor 2)
- TNFSF9 (TNF superfamily member 9)
- SERHL2 (serine hydrolase like 2)
- AKR1C4 (aldo-keto reductase family 1 member C4)
- FLJ11710
- SMG6 (SMG6 nonsense mediated mRNA decay factor)
- CYP4F11 (cytochrome P450 family 4 subfamily F member 11)

Decreased expression (96):
- ABCB8 (ATP binding cassette subfamily B member 8)
- ABHD17B (abhydrolase domain containing 17B, depalmitoylase)
- ACTR3B (actin related protein 3B)
- ACYP2 (acylphosphatase 2)
- ADAM15 (ADAM metallopeptidase domain 15)
- AGO4 (argonaute RISC component 4)
- AGPAT4 (1-acylglycerol-3-phosphate O-acyltransferase 4)
- ALS2CL (ALS2 C-terminal like)
- ANKFY1 (ankyrin repeat and FYVE domain containing 1)
- AOC2 (amine oxidase copper containing 2)
- ASB7 (ankyrin repeat and SOCS box containing 7)
- BAK1 (BCL2 antagonist/killer 1)
- BNC2 (basonuclin zinc finger protein 2)
- BPNT2 (3'(2'), 5'-bisphosphate nucleotidase 2)
- BTBD8 (BTB domain containing 8)
- C1orf56 (chromosome 1 open reading frame 56)
- CA5B (carbonic anhydrase 5B)
- CBL (Cbl proto-oncogene)
- CCDC85C (coiled-coil domain containing 85C)
- CES3 (carboxylesterase 3)
- CFAP69 (cilia and flagella associated protein 69)
- CHM (CHM Rab escort protein)
- COL9A2 (collagen type IX alpha 2 chain)
- CYBRD1 (cytochrome b reductase 1)
- CYP39A1 (cytochrome P450 family 39 subfamily A member 1)
- CYP7B1 (cytochrome P450 family 7 subfamily B member 1)
- DDX51 (DEAD-box helicase 51)
- DZANK1 (double zinc ribbon and ankyrin repeat domains 1)
- EXOC5 (exocyst complex component 5)
- FAM186A (family with sequence similarity 186 member A)
- FCMR (Fc mu receptor)
- FKBP10 (FKBP prolyl isomerase 10)
- GDAP1 (ganglioside induced differentiation associated protein 1)
- GDAP2 (ganglioside induced differentiation associated protein 2)
- GNA13 (G protein subunit alpha 13)
- GPR176 (G protein-coupled receptor 176)
- H2AC18 (H2A clustered histone 18)
- H2BC14 (H2B clustered histone 14)
- H4C1 (H4 clustered histone 1)
- HOXA1 (homeobox A1)
- HOXC13 (homeobox C13)
- IL11RA (interleukin 11 receptor subunit alpha)
- INCENP (inner centromere protein)
- KCTD20 (potassium channel tetramerization domain containing 20)
- KLHL12 (kelch like family member 12)
- KLHL36 (kelch like family member 36)
- LIG4 (DNA ligase 4)
- LOC257152
- LSM14B (LSM family member 14B)
- LY6D (lymphocyte antigen 6 family member D)
- LYRM9 (LYR motif containing 9)
- MACIR (macrophage immunometabolism regulator)
- MAGEA3 (MAGE family member A3)
- MBTPS2 (membrane bound transcription factor peptidase, site 2)
- MT1M (metallothionein 1M)
- MYO1F (myosin IF)
- NUS1P3 (NUS1 pseudogene 3)
- OVGP1 (oviductal glycoprotein 1)
- PDLIM2 (PDZ and LIM domain 2)
- PECR (peroxisomal trans-2-enoyl-CoA reductase)
- PEX26 (peroxisomal biogenesis factor 26)
- PPCS (phosphopantothenoylcysteine synthetase)
- PPT2 (palmitoyl-protein thioesterase 2)
- PROX1 (prospero homeobox 1)
- PSAT1 (phosphoserine aminotransferase 1)
- PSENEN (presenilin enhancer, gamma-secretase subunit)
- PTTG3P (pituitary tumor-transforming 3, pseudogene)
- RAB23 (RAB23, member RAS oncogene family)
- RAB36 (RAB36, member RAS oncogene family)
- RCL1 (RNA terminal phosphate cyclase like 1)
- SAYSD1 (SAYSVFN motif domain containing 1)
- SEC24B (SEC24 homolog B, COPII component)
- SELENOP (selenoprotein P)
- SGPP1 (sphingosine-1-phosphate phosphatase 1)
- SGTA (small glutamine rich tetratricopeptide repeat co-chaperone alpha)
- SH3GL2 (SH3 domain containing GRB2 like 2, endophilin A1)
- SLC25A40 (solute carrier family 25 member 40)
- SLC2A10 (solute carrier family 2 member 10)
- STK16 (serine/threonine kinase 16)
- SULT1B1 (sulfotransferase family 1B member 1)
- SYNGR3 (synaptogyrin 3)
- SYT17 (synaptotagmin 17)
- TAF13 (TATA-box binding protein associated factor 13)
- TAF15 (TATA-box binding protein associated factor 15)
- TIGAR (TP53 induced glycolysis regulatory phosphatase)
- TMEM230 (transmembrane protein 230)
- TNFRSF12A (TNF receptor superfamily member 12A)
- TRDMT1 (tRNA aspartic acid methyltransferase 1)
- TRIM25 (tripartite motif containing 25)
- TSPAN1 (tetraspanin 1)
- TUBA3C (tubulin alpha 3c)
- YIPF5 (Yip1 domain family member 5)
- ZNF334 (zinc finger protein 334)
- ZNF343 (zinc finger protein 343)
- ZNF37BP (zinc finger protein 37B, pseudogene)
- ZNF571 (zinc finger protein 571)
